TEN1
Homo sapiens, CM4AI KOLF21J CRISPRi Gene Perturbation Atlas, Harmonizome

Up-regulated genes (250):
RNF135, PTGDR, GRIN3B, RTBDN, CNNM3, TMEM61, TMEM236, KRT80, CYP2J2, TTLL2, TNFSF15, C5orf58, NHLH1, TP63, DUSP29, CALM3, ASIC3, GLB1L, NUPR1, LY6G6C, APOA5, TBC1D8, PADI6, HES2, SLC24A3,
LTA4H, ALX4, LRRC72, PHOX2A, OTOP2, PF4V1, NPIPA3, EPHB1, KIF12, RPLP1, RESP18, GPR55, USP26, MAML3, PDE3A, XCL1, GPR68, VWA3B, SELL, SEC63, FRMD7, GSC, C1QTNF9, CELF3, ADAM2,
SLC5A9, SIM2, CLEC18A, CCDC82, GRHPR, HSPB9, PRSS55, ISL1, RSBN1, OR52P1, LRRC55, RFPL2, PCDH8, RAI2, DKK4, SMIM22, SLC36A2, CATSPERZ, SLAMF7, PYM1, CFAP47, TMEM45A, HMGCS2, TVP23B, CARD6,
ACSM2A, LRRC32, ASIC2, ZNF433, DMRTC1, AVPR2, POLE4, CFHR4, LKAAEAR1, ZMYND15, ZNF132, MGP, DNAAF1, NPFF, CDCA8, NEDD4, SULT6B1, MAG, ABCA4, FAM3D, TIMP2, ATG16L2, GCH1, NRIP2, KCNT1,
LRRC24, ZBED6, GPR52, PRDM9, LY6G5C, SCEL, GUCY1A1, ZNF407, CLIC3, RGSL1, KCNK9, RUSC2, PROCA1, RBM42, SFXN3, CHCHD7, NUDT14, PVRIG, RBM24, EIF4A2, ABCD2, GPNMB, EEF1A2, IQCE, IL16,
BIRC7, GPR151, LSS, CAPS, PFN4, MYNN, SERPINA10, KCNMB1, DNAH12, HSPA13, OCM, SLC52A1, SMIM17, FABP1, APOC4, CRIP1, ERFL, FGFBP1, TCF23, CADPS2, ERICH6, DACH2, SIAH3, ZNF208, PNMA8B,
H4C1, PRAM1, KCNN4, LAIR2, CPO, PODN, IL2RA, ITGA9, VSIG8, ALPK2, ZNF524, FNDC11, SOAT2, OOSP3, EFCAB12, CD177, DERPC, PARP3, SHCBP1L, SLC22A25, ACER2, BPGM, SLC10A5, GBP6, GALNT9,
TRPM8, NBPF8, SVOP, KLB, POU4F1, VXN, MED13, FRK, CGB3, CFAP276, TMEM229B, ADAD2, AANAT, RD3, PITX2, PRTN3, XPNPEP2, PRM1, UBXN10, MYBPC3, KCNK7, H3C13, CHRFAM7A, PRSS21, OR8D4,
POLD2, TAS2R43, GGT6, WFDC6, FAM221B, ATP8B3, DCT, AKNAD1, SRL, C11orf87, MIER1, SUPT20HL2, OSBPL5, TRIM10, AMDHD1, ZC2HC1B, ACSS1, H3C12, IL18R1, KLLN, DBH, AMBP, AQP10, CFB, FSHR,
TNR, IZUMO3, LRRC56, ALPG, WFDC5, HBZ, PPT2, GLYATL3, SUPT7L, CSF3R, RNF182, BCL2L15, LSM7, OLFML1, RNF113B, HOPX, DTNB, LAIR1, BTBD16, CLEC3A, KDM5A, PCBD2, C1QTNF7, RGL4, CTAGE9
